Gene set: KCNG1 knockdown 96h PC3
Species: Homo sapiens
Database: Enrichr library L1000 Kinase and GPCR Perturbations
Set type: genes differentially expressed after knockdown, knockout, mutation or overexpression of the named gene
Resource: https://clue.io/

Up-regulated or higher (300):
ABCB11 ABCC9 ABCD4 ACOT11 ADAM20 ADRA1A ADRA1B AFF2 AGRP AMELY ANKLE2 ANKS1B AP2A2 AP5Z1 APOBEC2 AQP2 ARHGAP26 ARHGEF15 ASMTL-AS1 AZGP1P1 BMS1 BTNL2 C14ORF56 CACNA1F CACNG1
CASR CCDC30 CCDC33 CD40LG CDADC1 CDC5L CDH9 CDKN2D CEP85 CHRNA10 CHRNB3 CHRND CHRNE CHTOP CLTB COLEC10 COQ8B CPNE7 CRISP1 CUL3 CYLC1 CYP2A7P1 CYTH3 DDI2 DIAPH2-AS1
DKFZP434C153 DLGAP2 DOC2B DRD1 DRD2 DRICH1 DYRK1A EFR3B EMILIN2 EPHB2 EYA3 EYA4 F2RL2 F2RL3 FAM114A2 FAM76A FBXL18 FBXO40 FBXW10B FCGR1A FGF23 FKRP FLJ11292 FLT4 FOXC2
FRMD4B FSHR FZR1 GCKR GDNF GM2A GNAT2 GNRH1 GOLGA6A GPATCH2L GPR50 GPT GPX5 GRIN2B GSTCD GSTT4 GTF2A1 H2AC15 H2BC14 HCN4 HCRT HEXA-AS1 HIF3A HIVEP3 HOXB8
HPS1 HTR6 HYAL4 HYDIN ICOSLG ID2B IFNA10 IFNA4 IFNA5 IFNA6 IFNA7 IFNA8 IL17A IL19 INTS11 ITGB1 JHY KATNBL1 KCNA1 KCNA4 KCNG1 KCNJ4 KCNV2 KIF25 KIR2DL4
KIR2DS1 KIR2DS2 KLHL1 KLHL29 KRI1 KRT32 KRT35 KRT36 KRT84 KRTAP2-4 KRTAP4-7 KRTAP9-9 LCAT LINC01565 LMAN1L LOC100131298 LOC100288594 LOC284244 LOC400084 LPAL2 LRP2BP LRRN2 LRTM1 LYPLA2P1 MAGEB4
MC2R MED20 MINAR1 MIOS MRM1 MSTN MTF2 MTMR3 MTNR1B MUC8 MYBPH MYCNOS MYH7B N4BP1 NBR2 NEU2 NEU3 NMBR NOX3 NPY2R NR1I3 NRF1 OR10H3 OR12D2 OR2B2
OR2J2 OR2W1 OR3A3 OR52A1 PABPN1 PAPPA2 PAX2 PAX8 PCDHB1 PDCD1LG2 PDHX PDLIM7 PDYN PGLYRP4 PGP PHF20L1 PKD1L1-AS1 PKD2L2 PLA2R1 PLAAT2 PLEKHM1 PMCHL1 POLG POM121L2 PPARA
PPARD PPBPP2 PPP6R2 PRO2012 PRO2964 PRODH2 PROP1 PRRG3 PSG3 PSORS1C1 PTGIR PTTG2 PUS1 RARB RARS2 RBM5 RBM6 RBPJL RDH16 RGS6 RGS9 RHBG RHO RNF17 RNPS1
RPIA RPL13A RPL22 RPL6 RPL7 RPS3A RPS6 RRP1 RUNX1 RXRB S1PR2 SAFB SAFB2 SCIN SCNN1G SCUBE3 SH3BP2 SIGLEC6 SIM1 SIRT3 SLC12A3 SLC25A30 SLC35H1 SLC39A2 SLC39A9
SLC4A10 SLC66A3 SLC6A2 SLIT3 SMAD5-AS1 SPAG11A SPIN2A SPR SRCAP ST3GAL2 TAAR3P TAAR5 TAS2R16 TAS2R4 TBC1D2B TBX6 TCIRG1 TCP10L3 THPO TIAL1 TIGD6 TIMM8A TJAP1 TLX1 TMEM115
TMSB10 TNFSF15 TNIP2 TOP3A TOP3B TP53AIP1 TRGV5 TRHR TRMT2A TRMT44 TTPA TYK2 UCP1 ULBP1 UNC93A USP2 VDAC1 WAPL WSCD2 YIPF2 YWHAH-AS1 ZKSCAN8 ZNF407 ZNF695 ZSWIM1

Down-regulated or lower (300):
CATSPERB DTNB GAL3ST4 CINP AVP FBXL14 CERNA1 PLOD3 PRAMEF12 KLHL35 SLC25A21 RAVER2 CD320 KIF3C UBE3C MINDY2 MAP3K9 ZNF3 RASSF8 FGF16 UCP3 SLC67A2 CFAP68 RBFA NIN
ACAA2 TLL1 CTF1 TULP1 CRYGA MIR622 ACTG1 POU3F1 SSTR5 MOB4 HHIPL2 TEX13A FBXO22 DLG3 ZNF493 ZNF814 GPR132 MTFR1 XCR1 PACC1 SMPD1 TSSK1B PAX3 RBM34 MYO7B
PPIAL4A ATXN3L AFF3 AKAP6 IL3 RBBP9 LTC4S DTX3 SIGLEC8 ATP6V1D C3orf36 SSBP1 ARHGAP28 RPE FOXD3 BMP8A SLC4A5 DGCR11 HGC6.3 OR11A1 ZNF692 BRSK2 FBXO24 PEX3 OR1A2
RUSC1 RIF1 SLC2A11 ADARB2 CRYGB MLNR GNB3 PDX1 MLH3 ASB4 CRACDL C11orf16 SLC18A3 SOX14 SPIDR RFX3 ETV2 ADAM3A ATP5F1A BMP3 NAALAD2 MYT1 FOXL1 TMC7 ZNF550
OR2S2 PDS5A PITPNM3 MTMR10 NAPG UBE2A PBOV1 NECAP1 COG5 EDA ZBTB7C OR3A1 CCIN FXR2 PPP2R5E GPR135 ANGEL1 RXFP3 MKRN7P CREBZF PRKN NAA35 CLCN2 KCNA6 FAM110D
HLCS RPS16 SLC35F5 EEF2KMT ADCK2 CSNK1G1 JPH3 TECTA ITSN1 EXOSC1 ZNF174 SCAMP1 APBB1 LRRC3 CTAGE11P RBMXL2 FOXB1 PDE6A S100G ATXN7L1 SRSF8 PLSCR3 CRYBB3 TDRKH TUBB7P
CRHR1 GLRA2 BNIP1 PCIF1 NAAA KCNC4 BMP8B FOXN3-AS2 SLC12A5 AIF1 AANAT TRPM8 PCLO CABP5 TDRD1 ABCD2 NRDE2 LINC02249 GLI2 OR1A1 PSMG2 ZNF442 PLA2G2E DCAF13 OAZ3
CAPN5 GHSR RBMY2FP KCNA2 ADRB3 RFC1 HOXA4 PARP16 KLRA1P SLC34A1 TMCO1 IKZF3 PDZD7 PPIL6 OR7C1 FOXD2 ELOA2 GRIK4 RPS7 NRXN1 USH2A CDKN2A-AS1 SNRNP27 BRAF CACNA1G
SLC35B1 SOX21 TACR1 MIR600HG R3HDM1 CALML3 FAM182B TXNDC15 ZPR1P1 TBR1 WASHC4 H4C7 KPLCE EMX1 KCTD2 PKNOX2 CACNG2 RCVRN ADRB1 PRORP OTOF PHC3 ADGRV1 SSTR1 OR10H2
ADH5 OR10C1 AVPR2 ASIC2 GARNL3 ZNF586 MON1B SMAD4 LHX5 SLC68A1 CHEK2 TLE6 TRPM6 GABRR2 NYX MTMR7 PCDHA10 ACE RPS19 KSR1 MED6 CNTN6 PDE12 SPICE1 NR2E3
RAB40AL ANKRD53 EXOC6B LCN1 SERGEF SNAI1 NTN1 FFAR3 PLA2G2F CD3G EFNA2 SEMA3D GRIA4 H2AC16 COPS8 CRX CHAT GRIN2D DHRS7 SLC2A4 DAB1 NRG2 PCDHGC3 KCNE1 NR6A1
ROCK1 DUS4L ASPHD1 SNTG2 PPP4R3B LOC100130354 DCLK2 POU6F2 THAP9 ZNF440 H2BC13 MAP2K5 MPPE1 CDKL2 MOGAT2 NPRL2 USPL1 ZMYM5 KIF21B GGCX TNFSF12 MTHFS PDE6G PPIP5K1 ST3GAL4
